Organism: Homo sapiens
Source: Enrichr library LINCS L1000 Chem Pert
Set type: genes differentially expressed after treatment with a drug or compound
Resource: https://clue.io/

Up-regulated or higher (79):
ADD3 AMFR AMPH ATF3 BBLN BLNK CADM1 CARMIL1 CD4 CERS6 CFB CLU COL11A1 COL4A5 CTSZ CXCL10 CXCL11 CYP4B1 DACH1 DCXR DNAJC6 DNPH1 EGFL6 ENOSF1 FBLN1
FGFR3 FMO2 GBP1 GCG GNAI1 GPM6A HSP90B1 JUND KCNJ2 LAPTM4B LCN2 LSP1 MAOA NAP1L1 NBPF10 NDFIP1 NELL2 NLRP2 NTS OLFM4 P4HTM PAK1 PDCD4 PERP PRKAR2B
PTGS1 PVALB REG1B RGS5 ROBO1 RUBCNL SCARB2 SCD5 SCP2 SEL1L3 SELENOP SERPING1 SLC2A3 SLC37A4 SLC39A8 SLC6A8 SOD2 STAB1 SYNGR3 TBC1D9B TGFB1 TMEM14B TMEM38B TMT1A TNFSF10
TUBB2B XIST ZNF331 ZSCAN18

Down-regulated or lower (94):
ACBD3 ADO AMIGO2 ARMCX6 ATF5 ATP1B1 BAG3 BASP1 CANT1 CAVIN3 CCND1 CD24 CD55 CDC20 CDC25B CDC42EP3 CDK1 CDKN1C CEACAM5 CHORDC1 CX3CR1 DKK1 DNAJB1 DPYSL2 DUSP4
EGR2 ETV1 FABP4 FABP5 FHL2 FOSL1 GABRP GDF15 GLRX HPGD HSPA1A HSPA8 HSPH1 IER3 IL1R2 JMJD6 KIF14 KLK10 KLK11 KLK6 KRT14 KRT15 KRT17 MALL MAP3K4
MAP4K4 MRPL17 MUC5B MYBPC1 NRIP1 NUP62 PBK PCLAF PCNA PIK3R4 PKP1 PNP PODXL PPARG PUF60 RGS2 S100A12 S100A2 S100A9 SERPINB5 SFN SGK1 SLPI SMC4 SOX4
SPRR1A SPRY2 SYNM TACSTD2 TBP TFF3 TIMM9 TLE4 TM4SF1 TSPAN8 TSPYL5 TUBA4A TXNDC9 TYMS UBE2C USP22 VGLL4 WWTR1 ZMYM2

Gene list: LJP007 PC3 24H-OTSSP167-10
